# CPC006 A375 6H-BRD-K53414658-10.0

Organism: Homo sapiens
Source: Enrichr library LINCS L1000 Chem Pert
Set type: genes differentially expressed after treatment with a drug or compound
Resource: https://clue.io/

Up-regulated or higher (17):
GRID2, KIAA0753, INTS9, GGCX, C5, JUN, DYNC2LI1, SLC27A3, IGF1R, CDH3, DNAH9, SHB, ASRGL1, HTR3A, ARFGAP1, C2CD5, CBLL1

Down-regulated or lower (37):
MTERF3, HDAC6, HCN2, CDK5R1, EFHD1, SMNDC1, PTPN1, CNPY2, BCAT1, EHMT1, JPT2, MTCL1, ARHGAP25, ADAMTS7, CCR9, BCLAF1, FAM149B1, DOCK5, HLA-DMA, APPBP2, CENPS, CALU, AQP1, LINC01565, HLA-DRA,
AP1M2, ATP2C1, ACSBG1, SH3BP5, AKR1B1, CHMP1B, BNC2, ABCA5, ABCA6, ACSF2, CARMIL1, ATXN10
